Gene list: RMC-6236_RPMI-7951
Species: Homo sapiens
Database: Harmonizome dataset Tahoe Therapeutics Tahoe 100M Perturbation Atlas
Description: RMC-6236 perturbation in RPMI-7951 cell line (Tahoe Therapeutics)
Set type: drug perturbation
Association: gene-drug perturbation associations by differential expression of gene following drug perturbation
Measurement: gene expression by RNA-seq

Increased expression (100):
FTH1, IFI44L, STC1, EIF2AK2, TIPARP, PLOD2, HSP90AB1, MMP2, MX1, ARRDC3, PLEKHA4, HSP90AA1, SPTBN1, SP100, CD109, SRRM2, HLA-E, STAT1, PLIN2, EEF2, PPP1R15A, SAMD9, CXCL8, FAT1, B2M,
SFTPA2, SMAD3, SOD2, PARP14, SON, BHLHE40, VEGFA, ETS1, NFE2L2, SSH1, TWIST2, RUNX1, DSTN, SCARB2, TMF1, ATP2B4, CEMIP, IFI44, RB1CC1, EREG, PARP9, BNIP3L, PMP22, GOLGA4, PRRC2C,
EPSTI1, ZEB2, ARID5B, SYNE1, ARFGEF1, DNAJC5, MX2, AHR, KLF6, ZNF638, KIF5B, DDX27, GLS2, OSBPL8, PLSCR1, H1-0, MYADM, DTX3L, HDAC9, ARPP19, DNTTIP2, ADAR, LOC102724023, ZC3H11A, SF3B1,
EIF4G1, SLC4A7, GOLGB1, OAS3, AMPD3, SDF4, LYST, IFI16, PHF3, SLFN5, NAMPT, XRN1, RDX, ARHGAP21, PCBP2, ATF4, SYNJ2, PCM1, JARID2, SERPINB2, IFIT1, AGPAT5, BNIP3, DNAJA1, TTBK2

Decreased expression (100):
GAPDH, HLA-B, VIM, SERPINE1, COL1A1, NDRG1, FN1, FRMD4A, PTMA, COL1A2, CDH13, TMSB10, FTL, HSPA5, TPT1, IER3, POTEF, ASPH, COL6A1, EGR1, ZEB1, AGAP1, SPARC, CD44, COL6A2,
FNDC3B, TGFBI, APCDD1L, ITPR1, PFKFB4, P4HA2, PSD3, KCNMA1, TMEM158, TFPI2, SCD, PDE4D, RABGEF1, NAV1, PKM, ACTG1, S100A6, PALM2AKAP2, RAB7A, PLOD1, IQCJ-SCHIP1, ZC3HAV1, MCL1, ARPC2, IFI6,
RPL35A, PPIB, ZMYND8, TPM4, PTPRG, RALY, TNS3, RPL31, HLA-C, RPS6, GNAS, HM13, UBE2E2, DLG1, EXT1, PITPNC1, RPS21, HSP90B1, VCL, RAB1A, IL1B, VMP1, P4HB, GNB1, GLIS3,
MEF2A, NFAT5, RPLP2, RPLP1, RPS25, FAM20C, RPS19, HPCAL1, CTNNB1, ENO2, PDIA3, COL5A1, LPP, MAGI2, F3, ABCA1, RPS16, COL7A1, SETD5, RFX8, STAU1, RPL34, S100A10, CALR, SEC31A
